Doramapimod
Homo sapiens, Harmonizome dataset DeepCoverMOA Drug Mechanisms of Action

Link: https://pubchem.ncbi.nlm.nih.gov/compound/156422
Set type: drug perturbation
Association: gene-small molecule associations by differential expression of gene following small molecule perturbation
Measurement: protein expression by mass spectrometry

High expression (100):
ADAM22, SBSN, JUN, CCDC15, LONP2, CYP24A1, LOXL2, FCHSD2, TRIML2, S100A5, SYNE3, LZTS1, OTUD5, CYP51A1, ZNF587B, MT1F, CALB2, IFIT3, RAB27B, H1-6, OBSL1, MRAS, SH3RF2, TMEM63A, PTTG1IP,
NDUFB8, SERPINE1, SBNO2, PRELID1, ARAP2, IFITM3, ERCC8, ANGPTL4, ITGB8, PEX2, ENKD1, TRDMT1, POLR3K, PRPF39, ZBTB44, F8A1, TBC1D14, SORBS1, SEMA4F, LAMC2, PPP1R14C, SLC35A3, ALAS1, RNF170, PTPRU,
GLI2, DES, PIK3C2B, FAM120C, PRNP, ABHD3, KDM4B, CUEDC1, DNM1L, SVBP, TIPE1, STARD10, MYH7B, NDFIP2, MANEAL, SULT1C2, MCL1, OGFRL1, C1orf226, GM2A, CEP104, CBR3, C2orf72, LAMB3, ACOX1,
FKBP14, PLEKHG1, KCTD18, EHD2, IGFBP6, ZNF185, CRAMP1, TPM4, MAP3K1, ARMCX5, NBPF20, MROH6, ARHGDIB, TGM2, MIDEAS, TRNAU1AP, TUFT1, PAQR4, BCAR3, C14orf93, DGCR2, FHL2, CST6, RAB3A, TMEM200A

Low expression (99):
DCHS2, MCOLN2, KICS2, ALPK3, TTLL4, ARHGAP44, TC2N, SETD9, CPN1, ZNF714, EPB41L5, VAMP8, KDM5B, AREG, TMSB10, PTRHD1, ARSK, CREG1, MAPK9, AOC1, COL17A1, CHST3, ATG13, GDF15, ZNF749,
C6orf62, ODC1, TAFAZZIN, ZFP36L1, C12orf57, GAS6, CLIC3, CREBZF, TBC1D25, SLC9B2, ADCY6, ZBTB7A, SF3B5, ERH, NDUFAB1, COL1A1, MCFD2, RASSF3, TTN, KMT2B, PLPP2, DMTF1, ULK1, RPLP1, UBL7,
EIF5A, MLLT6, XBP1, MCOLN1, MSRA, BCAS2, GRHL1, DDX60L, COL2A1, SLC26A11, EPHB4, FEM1B, ITGB3BP, ERCC5, SLC38A2, CILP2, TTC14, ZXDC, MKNK2, DBI, ATP6AP1, EPHA5, MRPL53, NF1, STOML1,
MEMO1, SDC4, DDTL, FBXW4, ZNF611, CSNK1G3, PLEKHO2, HEXIM1, PEX19, ATP9A, ENO1, RBX1, MTPN, RPLP2, DOLK, HBS1L, EPHA2, VWA1, EPHB3, ATOX1, CTSB, AIRIM, IER5L, FBXL8
